Organism: Homo sapiens
Source: Harmonizome dataset DeepCoverMOA Drug Mechanisms of Action
Set type: drug perturbation
Association: gene-small molecule associations by differential expression of gene following small molecule perturbation
Measurement: protein expression by mass spectrometry

High expression (100):
- KMT2B (lysine methyltransferase 2B)
- RBL2 (RB transcriptional corepressor like 2)
- PIP (prolactin induced protein)
- ABHD17C (abhydrolase domain containing 17C, depalmitoylase)
- ZC3H12A (zinc finger CCCH-type containing 12A)
- TEN1 (TEN1 subunit of CST complex)
- GNB5 (G protein subunit beta 5)
- PSMB10 (proteasome 20S subunit beta 10)
- SPATA2 (spermatogenesis associated 2)
- CD58 (CD58 molecule)
- TMEM222 (transmembrane protein 222)
- DCLRE1B (DNA cross-link repair 1B)
- SMAD9 (SMAD family member 9)
- CNTLN (centlein)
- CARD10 (caspase recruitment domain family member 10)
- FBXL20 (F-box and leucine rich repeat protein 20)
- PGRMC1 (progesterone receptor membrane component 1)
- WDFY2 (WD repeat and FYVE domain containing 2)
- ZBTB44 (zinc finger and BTB domain containing 44)
- GPANK1 (G-patch domain and ankyrin repeats 1)
- HOXB7 (homeobox B7)
- BFAR (bifunctional apoptosis regulator)
- GPSM2 (G protein signaling modulator 2)
- LATS1 (large tumor suppressor kinase 1)
- ALPK1 (alpha kinase 1)
- NMRK1 (nicotinamide riboside kinase 1)
- HYKK (hydroxylysine kinase)
- MYT1 (myelin transcription factor 1)
- TMEM131L (transmembrane 131 like)
- CAPN6 (calpain 6)
- MPV17L2 (MPV17 mitochondrial inner membrane protein like 2)
- NOP10 (NOP10 ribonucleoprotein)
- MDM2 (MDM2 proto-oncogene)
- KSR1 (kinase suppressor of ras 1)
- COPS4 (COP9 signalosome subunit 4)
- NDFIP2 (Nedd4 family interacting protein 2)
- IMMT (inner membrane mitochondrial protein)
- DIP2C (DIP2 acetate--CoA ligase C (putative))
- DRC4 (dynein regulatory complex subunit 4)
- BDH2 (3-hydroxybutyrate dehydrogenase 2)
- PPP2R2D (protein phosphatase 2 regulatory subunit Bdelta)
- IFITM3 (interferon induced transmembrane protein 3)
- ATL1 (atlastin GTPase 1)
- PIMREG (PICALM interacting mitotic regulator)
- AURKAIP1 (aurora kinase A interacting protein 1)
- DEPDC1B (DEP domain containing 1B)
- SELENOK (selenoprotein K)
- RASSF2 (Ras association domain family member 2)
- CIZ1 (CDKN1A interacting zinc finger protein 1)
- TMEM242 (transmembrane protein 242)
- TAPT1 (transmembrane anterior posterior transformation 1)
- LCORL (ligand dependent nuclear receptor corepressor like)
- SYDE1 (synapse defective Rho GTPase activating protein 1)
- SYBU (syntabulin)
- ADM (adrenomedullin)
- FAM53B (family with sequence similarity 53 member B)
- RND3 (Rho family GTPase 3)
- RSL24D1 (ribosomal L24 domain containing 1)
- SPPL3 (signal peptide peptidase like 3)
- MAGEF1 (MAGE family member F1)
- RXYLT1 (ribitol xylosyltransferase 1)
- HECW1 (HECT, C2 and WW domain containing E3 ubiquitin protein ligase 1)
- LRRC14 (leucine rich repeat containing 14)
- UBE3D (ubiquitin protein ligase E3D)
- EIF3K (eukaryotic translation initiation factor 3 subunit K)
- KAT14 (lysine acetyltransferase 14)
- SCARA3 (scavenger receptor class A member 3)
- BCAM (basal cell adhesion molecule (Lutheran blood group))
- POLR2L (RNA polymerase II, I and III subunit L)
- CFAP418 (cilia and flagella associated protein 418)
- RFTN1 (raftlin, lipid raft linker 1)
- NDFIP1 (Nedd4 family interacting protein 1)
- SLC2A13 (solute carrier family 2 member 13)
- LSM3 (LSM3 homolog, U6 small nuclear RNA and mRNA degradation associated)
- CNTRL (centriolin)
- SEL1L3 (SEL1L family member 3)
- MINDY4 (MINDY lysine 48 deubiquitinase 4)
- GAS2L1 (growth arrest specific 2 like 1)
- SNX15 (sorting nexin 15)
- CTNND2 (catenin delta 2)
- RNF17 (ring finger protein 17)
- BUD23 (BUD23 rRNA methyltransferase and ribosome maturation factor)
- SCLT1 (sodium channel and clathrin linker 1)
- SLC41A1 (solute carrier family 41 member 1)
- MT-CO2 (mitochondrially encoded cytochrome c oxidase II)
- COP1 (COP1 E3 ubiquitin ligase)
- THAP1 (THAP domain containing 1)
- PRRG1 (proline rich and Gla domain 1)
- WDR35 (WD repeat domain 35)
- IRF2 (interferon regulatory factor 2)
- CDK10 (cyclin dependent kinase 10)
- MAFG (MAF bZIP transcription factor G)
- PGLS (6-phosphogluconolactonase)
- MCRIP2 (MAPK regulated corepressor interacting protein 2)
- ATP6V0A2 (ATPase H+ transporting V0 subunit a2)
- RIPK4 (receptor interacting serine/threonine kinase 4)
- RFT1 (RFT1 glycolipid translocator homolog)
- AEBP2 (AE binding protein 2)
- PLEKHA6 (pleckstrin homology domain containing A6)
- ASPHD2 (aspartate beta-hydroxylase domain containing 2)

Low expression (100):
MLXIPL SLC16A10 FKBP1A RWDD1 CRIM1 ILRUN SNRPC PML MAP4K4 BLOC1S6 NTN1 CKS1B PRR3 APOE TMEM87B CRELD2 RASAL1 NECTIN1 IQSEC2 HSH2D PHPT1 SERINC5 FAS MBOAT2 ESYT2
ZNF518A ADIRF DSTYK NUCB2 RHBDD1 BLOC1S3 SSNA1 ABLIM2 NRBF2 MIB2 BORCS5 ZRANB1 SLC25A28 IKBKG CES2 OTUB2 ABTB1 CHTOP NFATC1 BBS10 PACC1 ZNF268 CCNYL1 FBXO45 WWOX
BCL7C SF1 SLC26A2 C2CD2L ASXL2 UBE2J1 MRPL35 CEBPB ZFP62 PCBD1 KBTBD8 FAM120C CABLES1 RNF4 MARCHF7 ZYX TACSTD2 STX10 HIVEP1 VMA12 HM13 ASIC1 HMOX1 ARFGEF3 MRPL50
ZBED8 PDRG1 CCDC34 TBC1D22B UHMK1 ELF1 HSPE1 ENC1 CDIN1 ANAPC16 ZFHX3 F11R CKS2 C18orf32 VMA22 POLR1H ZHX2 ENOX2 ALS2 TMEM192 PACS2 FKTN PYGO2 BDP1 BAG3

Gene set: NSC19883
Link: https://pubchem.ncbi.nlm.nih.gov/compound/79516
